BRD-A75409952_wortmannin_NCIH596_6.0_h_10.0_um
Homo sapiens, Harmonizome dataset LINCS L1000 CMAP Signatures of Differentially Expressed Genes for Small Molecules

Set type: small molecule perturbation
Association: gene-small molecule associations by differential expression of gene following small molecule perturbation
Measurement: gene expression by L1000 assay

Increased expression (65):
1060P11.3, ABCC3, ADGRG1, ALDH1A1, ANGPT2, ANK2, BTG1, CA12, CA2, CAMK2N1, CAST, CBLB, CCNG2, CDKN1B, CERS6, CLC, COXFA4L2, CXCL12, DDX10, DIPK1A, DUSP4, ENPP2, F13A1, FN1, GAGE3,
GATA2, GLUL, GRN, HBP1, HES1, HLA-DQB1, HMOX1, HSPG2, ID1, IL17RB, KCNJ2, MAN1A1, MEF2C, MME, NRP1, PEG10, PLAGL1, PLPP3, PLVAP, PRG2, PXMP2, RAB31, RAP2A, RBP4, RNF167,
SEC14L1, SERINC3, SLC38A2, SLC47A1, SLN, STC1, STC2, STX1A, TCF4, TGFBI, TGFBR2, TPP1, VAV3, VEGFA, XIST

Decreased expression (36):
PRPF4 CCND3 DUSP14 ACTN1 MYLK GGT1 SORD BASP1 DEFB1 TM4SF1 ATP6V0E2 S100A10 GPRC5A BST2 CSRP1 NEFH DNAJB1 KLK11 AMD1 TSPAN8 PTGDS OAT RGS2 CDKN1A SFN
HSPA1A LCN2 CPS1 UCP2 KRT17 LGALS3BP C2CD2 RPP25 ISG20 LSM6 CDH2
